# Genes Down-Regulated In Cerebellum Of 12 Week Old ATXN1[82Q] Vs WT GSE122099

Organism: Homo sapiens
Source: Enrichr library HDSigDB Human 2021
Set type: gene signatures collected for Huntington's disease research
Resource: https://www.hdinhd.org/

Genes (913):
B4GALT5, ELAVL3, TTBK1, CNTN3, CAMK1D, CASP9, CHRDL1, ERGIC1, TSPAN11, LASP1, NAB1, SETD7, SEPTIN5, RABL6, TIMP4, GALNT13, PHTF2, STK10, RPS6KC1, MANEAL, SRL, TBC1D25, BOC, PALM2AKAP2, IPCEF1,
OLFM3, CLCN1, FMNL1, NPTXR, PHOSPHO1, DPP10, CHN1, AIFM3, TEX261, MPV17L2, SLC6A6, MAML3, TINF2, PCDH9, PCDHGA1, ERP29, PGBD5, OSTN, STRN3, NCALD, SH3BP5, MAP4K2, FADS6, NUP93, ARHGEF3,
KCNJ18, NPR1, EFHD2, SCRN1, TNPO2, TH, DESI1, HES3, CNTNAP5, TRIB1, PTPRM, EPOR, RASL11B, GRIA4, FBLN7, PITPNM1, SHANK2, ANKS1B, NELL1, ZYX, DYSF, CAPRIN1, ESPN, NEK2, CACNG2,
INPP4A, KCNJ12, LIN7A, APIP, SNAP25, DOC2B, COX4I2, SELENOS, FAM114A2, LRRTM3, INA, SCN4B, CEP126, FOXP4, DPP8, PCDHAC1, CAMSAP1, EXPH5, CELF1, BCL11A, ASTN2, TLCD3B, NOMO2, PPP1R1B, AP3S1,
TACC1, TCOF1, LHX5, TMEM63C, FNDC5, FBXL16, AQP6, CIC, MFHAS1, ALDOC, PARP6, FEM1C, CTTNBP2, MINK1, THAP12, PCP4, PCP2, LGR6, CIPC, SGPP2, CRTC1, PEAK1, CACNG5, TMEM266, KCNIP4,
ATP6AP1L, USP3, CACNB2, MPP3, LRRN2, LINGO3, ATP2A2, HOMER3, AGFG1, DBNDD1, ZFYVE9, ORAI2, GAL3ST3, SPATA2L, SMPD4, AKAIN1, ELMO2, KIAA1217, CADPS2, GABBR1, CARMIL2, BCAR1, RASA3, CHRNB2, STIL,
MTHFSD, ADCY1, ERC1, MICAL2, FAAP100, NMNAT2, ZDHHC14, SLC35C1, DGKZ, FGF9, THY1, OSBP2, STXBP5L, PCDHAC2, MDFI, PRMT8, CAMKK2, MTSS1, ZNF142, FAM222A, LMTK2, VPS26B, ADORA1, BMP8A, ZSWIM5,
FRMD5, NOMO1, GRIA1, BEAN1, TMEM200B, TRNP1, RAB3D, GNAO1, CAMTA2, FAM168B, PKIB, DIPK1B, CDH18, STEAP2, AATF, CALM2, MTUS2, FRRS1L, LGALSL, SEPTIN8, KCNIP1, CPEB1, FAM117A, PPARD, IFITM10,
MYO10, RMDN3, FAM107B, RFLNB, DLGAP4, CLMN, ZBTB46, RORA, SEMA7A, PSD, GRB7, GPRIN1, SHANK1, SLC31A2, INPP1, NRK, GPM6B, CBLN3, TRPC3, TSPAN9, TRIM37, GNAL, LRRC49, TMEM62, LRP8,
BRINP1, BSN, GSKIP, LTBP2, PXN, EEF1A2, SLC41A3, SPAG5, CAMSAP2, ATP2B2, PIP5K1C, ZFYVE28, SHC4, CDK16, SEMA4G, GABBR2, PRKCG, CADM3, SHANK3, ABHD6, CCK, KCNMB4, TM6SF1, KIAA1549L, GARNL3,
SPNS2, MTUS1, USP6NL, PARP1, SVIL, WSB2, BTBD3, ABHD16A, SEPTIN3, SLC43A2, PLEKHM2, MAZ, ASPH, OSBPL6, CSDC2, LGI1, STMN2, CASQ2, CDK20, ETV5, SCN1B, SV2C, YTHDF1, RGS8, KCTD12,
SRGAP2, POGK, DGCR2, DMD, ITM2B, HEATR5A, STAP2, ARHGAP5, KCNH3, PIP4K2C, SENP2, TSPAN14, ZNF521, KIF3C, WASHC2A, SPTBN2, TTL, MLXIP, EPB41L4B, NARF, HIVEP2, ST8SIA5, LPCAT4, DAGLA, EML1,
YWHAH, LYNX1-SLURP2, ARAP1, DYNC1LI1, CHN2, MTCL1, REEP2, PREX2, BCL2L15, FGD3, KSR2, CYSTM1, TMEM25, CPSF4L, ETS2, CDK5R2, SH3GLB2, WNT16, ZNF385B, PDE5A, PLCD3, DUSP10, OPN3, CDC42BPA, MPRIP,
TMEM41A, AP2B1, PHYHIP, CACNG7, LPGAT1, RPH3A, GLS, RDH11, TSPOAP1, PLEKHO1, PCDHB6, CACNB4, PPP3CB, CEP72, SNRK, SLC25A29, TLE2, NGFR, ABCD2, PLPPR5, ZNF136, TSPAN13, CEP104, CERK, DAP,
WIF1, ELMOD1, IFNGR2, RSPO3, CLDND1, ZDHHC5, PITPNM3, NCOA7, CD28, SNX13, TRIM9, FAR2, KIAA0513, GABRA6, CAP2, HOPX, BTBD10, CXXC5, MIGA2, PSMD8, DYM, MFSD12, NCOA1, CHST8, CACNA1A,
GRIA3, ACVR1C, ST3GAL3, ALPK2, GLI1, HPCAL1, SCN2B, ARHGEF37, SUSD4, HTR1B, LARP1, MCTP1, MINDY1, DTX1, PDE7B, ETV1, MACROH2A1, RGS7BP, DACH1, ABCC12, YIF1B, ST6GALNAC6, PPM1J, FNDC4, BZW2,
RTEL1, DRG2, PLCB4, CLSTN2, RNF182, SEC61A1, TOLLIP, SH2B3, IGFBP5, ANK2, ERG28, BDNF, MAPT, RORC, FAM184B, MPZL3, RBFOX3, BICDL1, SYNRG, MTSS2, METRN, HMGA1, DIPK2A, NLRP10, CHGB,
SYNDIG1, LYN, NPY, FGF7, TMEM38A, ABCC8, SPCS3, SPTSSB, CALM3, ZBTB7A, TENM1, MIR124-1HG, PTPRR, KCNG4, CDC42EP4, CLVS1, ERC2, ATP6V1G2, CALM1, AUTS2, SRGAP1, DENND4B, TRIM62, PLEKHD1, TRAPPC5,
PLK5, GAS7, RHOBTB2, TPM2, SLC16A6, CLEC2L, CEP76, SKOR2, CYFIP2, NOG, SH3GL2, KCND2, SELENOM, CCM2, ATL2, NETO2, BMP8B, PLCH2, AJM1, TMEM132C, TRIM16, SEPTIN4, PACSIN1, NANS, FAAH,
SYT9, ST6GALNAC4, ADAM11, POLR3K, SPAG1, GRK2, ICMT, TNC, TMEM59L, CLSTN3, TRAFD1, DCPH1, AAR2, FOXK1, MAPK8IP2, SLC25A22, CDC20, DOT1L, FBRSL1, GNAQ, STRIP2, TUBB2B, PRKAB2, MAN1C1, FUT8,
DUSP4, MYOF, PLPPR2, DNAJA4, PAQR7, TMEM132A, GPR158, R3HDM2, LHX1, KCNH1, HK2, STAC, FKBP1C, SUSD6, PDE4DIP, NCOR1, TMEM70, DGKH, MARCHF4, SESTD1, DIPK1A, PHC2, SYT2, AKT3, DENND11,
PPP1R16B, GRIN1, ARAP2, SYBU, LAYN, INPP5A, LURAP1, ADAM23, NTM, STK17B, PPFIA4, PDE9A, GDPD1, ZMAT3, KCNJ11, ARHGAP20, HSPA12A, PTCHD4, PPP1R17, CRKL, LANCL1, KIF5A, UBASH3B, CPNE2, ABLIM1,
PTCH1, SLC5A1, GCHFR, ARHGEF19, PCSK6, KCNMA1, SRRM3, EPS8L2, ATG9A, ZNF333, RIMS2, BEND6, ZNF346, KCNC1, LRRN3, LRRK2, CPNE9, BRSK2, CALB1, JOSD1, SYT7, RPS6KA3, CRACDL, PSD3, FOXK2,
AMPD2, TSPAN5, HBEGF, CCDC74A, THEM6, GABRB2, DGKG, TLE5, SYT12, LRRFIP1, SPIRE1, ABLIM2, KCNIP3, IQCJ-SCHIP1, NT5M, EGR1, NPTX1, ELOVL2, SLITRK4, SCD, GRID2, SLC25A23, PLCB3, SLC9A3, ANK1,
SPEG, PCBP4, CABP2, UBE2QL1, CALB2, KCNT1, COL5A1, RAB11FIP4, CNNM1, NEDD4L, TLL1, SCN2A, NOL4, FAM131B, ADAMTS3, AGAP3, NOMO3, RYR1, KCNK12, WASHC4, FAM53B, LMO7, MUS81, SLC22A15, TMEM64,
PARVA, WIZ, DBNDD2, IPO5, PPFIA1, PRKCI, ANO3, RHOD, SLC9A5, GPD1, TUBB2A, IQSEC2, IL22, XK, ARPP21, SEPTIN7, SYCP1, MYO15A, SEZ6L, E2F4, TMEM94, SMG7, ALS2, RREB1, PAQR9,
RASGEF1A, COL18A1, CACNA1G, RAB40C, AGTPBP1, AP1AR, SMIM13, AGFG2, CCDC74B, UBL4A, TLCD1, F2R, LARGE1, TRIOBP, NSG1, GSAP, MAP3K12, TMEM35A, PAN3, LGR5, LHPP, PPP3CA, DNER, EPN2, AMIGO1,
CREG1, USP46, ARHGAP32, EPB41, GNAI1, CA7, RICTOR, OLFM1, SMARCA4, MAPK11, CAMK2A, TIAM1, ATP2A3, NLGN2, IL20RB, GABRA1, UST, COL2A1, PCDHGC3, PTPN4, SEPTIN11, CCDC28B, AJAP1, TRIM44, FKBP1A,
SRCIN1, LINGO4, CYTH3, GAS1, KCNK3, TMEM184B, FBXL22, ANKRD40, MAP6D1, CMYA5, FSTL4, KCNJ9, ANKRD34A, ANKRD33B, GMPPA, IGLON5, FAM174B, DHDDS, GRIK1, GRIN2C, ATP2B3, EBF1, ELOVL6, SHF, ZMIZ2,
EBF2, USPL1, GNG13, PRRT3, EEPD1, CCDC92, PLPP6, VWA8, RBFOX1, TRABD2B, CDC42EP1, EEF2K, APH1B, FLT3, PRRT2, WWP1, CDK2AP2, PKP3, GRID2IP, NAPA, LGI4, SMAD3, PRKCZ, CAMK2B, KCNJ3,
CYP27A1, RNF145, LMO2, MADD, KCNC3, HSPA14, TDRKH, KALRN, SLC20A1, ARHGAP31, TRIO, CORIN, GDF11, CACNA2D2, MLPH, SPTB, FGF11, PAXBP1, SLC1A3, HIPK3, CA8, TLNRD1, ARHGEF7, TTLL5, GPR63,
NDST3, CORO2B, SBK1, RNF208, UNC13C, KCNA6, CCDC50, TECR, GPR37L1, PSD2, WNT3, B3GALNT2, RAB43, ST3GAL2, USP28, KCNAB1, DIRAS2, SOWAHB, ALAD, S1PR2, NPTN, CFL1, PLXDC1, NWD2, CNTN6,
TFG, CAPN15, DOLPP1, SELENOW, LYNX1, ATRNL1, CBX6, ADGRB3, KITLG, ARHGEF33, MAPRE3, DPY19L3, UNC80, PIGS, FAM78B, DUSP5, KCTD1, WSCD2, TMEM250, CCDC107, GRM1, RNF19B, RGL3, KIF26B, LRCH1,
PPT2, TRAF1, ITPKA, COX6B2, CAMK4, FAM131A, DLG2, WASHC2C, HAPLN4, GRAMD1B, SLC6A17, INPP5E, AFF1, PRKG1, PVALB, GALNT1, ARMH4, CORO1A, TRIM16L, ST18, RRAGD, CDS1, RNF152, ARHGAP26, SPPL2B,
RTN1, PPP4R4, FBXW7, ECE1, MYH10, SAMD8, EPB41L1, KCNQ4, FAM13A, CLIP3, ARPC5L, CDC42BPG, SNPH, WNK2, CD47, TUBA8, SPOCK2, DNAJC5, MAPRE2, LDOC1, DGKD, UNC13A, FUT2, SORL1, NAB2,
RAB15, MEF2D, CLCN2, RASGRP1, ZNF385C, SLC1A6, PTPN3, ITGB1BP1, GFOD1, SHISA6, TTC9B, B3GNT5, SV2B, BAIAP2, LUZP1, ATXN2L, NEXN, ETV4, NINL, NPDC1, DYRK3, PRRT1, RIMS1, NEUROD2, ITPR1,
TUBA4A, GLDC, HMCN1, SMPX, GPRC5C, ASIC1, FUT2BP, ID2, ZFPM1, EOMES, CAMSAP3, SCHIP1, INSYN1

Study: GSE122099
